Gene set: CRCGN016_MCF10A.TP53.M_24H:G21
Species: Homo sapiens
Database: Harmonizome dataset Carcinogenome Chemical Perturbation Carcinogenicity Signatures
Description: 2-amino-5-nitrothiazole 10.7 um perturbation at 24 h in MCF10A.TP53.M (Carcinogenome)
Set type: small molecule perturbation
Association: gene-small molecule perturbation associations by differential expression of gene following small molecule perturbation
Measurement: gene expression by L1000 assay

Increased expression (46):
ADO, RPL39L, DNAJB2, FZD7, NRBF2, ALOX15, CSTF2T, XAB2, RNF4, COMP, GTF2E1, PEX12, AP2M1, TRIM68, PFKFB4, PSMC1, TBC1D31, CHEK2, CTDSP1, SLC36A1, CCT4, THNSL2, THAP10, SRC, IGFBP6,
SH3BP4, PPP1R3D, BACE1, CRTC3, HSPB7, DCLRE1A, MVB12B, MTMR2, RYR1, LOC124907782, DPF2, ARHGAP19, WDR1, USP5, MB, APOO, ACTA2, AKAP3, PTER, FAN1, TDP1

Decreased expression (88):
CDC45, TRAPPC3, MRPS16, LUC7L, BASP1, STUB1, MRPS15, ERC2, ANTKMT, TEDC2, DLK2, MICU1, PGAP6, RHOT2, TSR3, RND3, OSBPL10, WDR6, COA4, SRPK1, INO80D, PRRX1, MCFD2, MMP17, QTRT1,
MACO1, VPREB3, LSM8, GPR6, DNAJC9, PNRC1, HPCA, NEUROD6, HBZ, DECR2, CP, LY6G6C, GRIA2, CASP5, TNMD, CD79B, AGTR1, CRYBG2, VSIG10, CHAD, RNF144A, SNPH, BTG3, BOLA2B, IFT20,
RAG1, RASL10A, PSG11, ALS2CL, CLDN9, TAC1, XKR8, ATP6V1B1, SUPV3L1, ZMYM4, UPK1A, CALB2, NPAS2, KLRG1, FLCN, NTHL1, GOLGA4, MMP11, SPSB3, SEM1, GDPD3, NOTCH4, FOLR3, ZNF506, ATP11B,
SLC22A14, ZNF91, SCN8A, SNX2, CRELD1, CAPN2, COL9A1, PCDHGA3, PSMB4, FGL1, ATP2B1, HMHB1, NME3
